# Fingolimod (hydrochloride)_NCI-H596

Organism: Homo sapiens
Source: Harmonizome dataset Tahoe Therapeutics Tahoe 100M Perturbation Atlas
Set type: drug perturbation
Association: gene-drug perturbation associations by differential expression of gene following drug perturbation
Measurement: gene expression by RNA-seq

Fingolimod (hydrochloride) perturbation in NCI-H596 cell line (Tahoe Therapeutics)

Increased expression (62):
GAPDH, SPAG9, HSP90B1, P4HA1, ZC3HAV1, CD55, DST, STC1, GOLGA4, ERRFI1, ELL2, ERO1A, CANX, VIM, PRRC2C, HSP90AB1, VMP1, FN1, SLC2A3, IGFBP3, GPC5, USP34, HMGA2, NDRG1, GBE1,
RBM39, NPM1, RPS6, MON2, PDIA3, NPAS2, TPT1, EFNA5, PKM, ASPH, TXNRD1, SEMA3A, PDE4D, EIF1, RBPJ, ZFAND3, TRIO, OGA, FNDC3B, ABL2, HNRNPA2B1, FTL, HERC4, DSCAM, PTMA,
SRPK2, LDHA, MYO1E, MATR3, NIPBL, LUC7L3, WAC, KMT2E, YWHAZ, TMSB10, SBF2, PDLIM5

Decreased expression (74):
- NKD1 (NKD inhibitor of Wnt signaling pathway 1)
- SNX9 (sorting nexin 9)
- RPS16 (ribosomal protein S16)
- ROBO2 (roundabout guidance receptor 2)
- MACF1 (microtubule actin crosslinking factor 1)
- ITGA6 (integrin subunit alpha 6)
- NAV2 (neuron navigator 2)
- HSP90AA1 (heat shock protein 90 alpha family class A member 1)
- SRRM2 (serine/arginine repetitive matrix 2)
- CARD16 (caspase recruitment domain family member 16)
- AGAP1 (ArfGAP with GTPase domain, ankyrin repeat and PH domain 1)
- SMURF1 (SMAD specific E3 ubiquitin protein ligase 1)
- CDC42BPA (CDC42 binding protein kinase alpha)
- STAG2 (STAG2 cohesin complex component)
- WASF2 (WASP family member 2)
- MAML2 (mastermind like transcriptional coactivator 2)
- LMO7 (LIM domain 7)
- SPATA13 (spermatogenesis associated 13)
- RPLP2 (ribosomal protein lateral stalk subunit P2)
- PPFIBP1 (PPFIB scaffold protein 1)
- RPLP1 (ribosomal protein lateral stalk subunit P1)
- TCF7L2 (transcription factor 7 like 2)
- ARHGEF12 (Rho guanine nucleotide exchange factor 12)
- RPL26 (ribosomal protein L26)
- MYOF (myoferlin)
- RPL23 (ribosomal protein L23)
- RBM25 (RNA binding motif protein 25)
- VCL (vinculin)
- KHDRBS1 (KH RNA binding domain containing, signal transduction associated 1)
- ZBTB20 (zinc finger and BTB domain containing 20)
- CALM2 (calmodulin 2)
- GMDS (GDP-mannose 4,6-dehydratase)
- PABPC1 (poly(A) binding protein cytoplasmic 1)
- MAML3 (mastermind like transcriptional coactivator 3)
- CHD9 (chromodomain helicase DNA binding protein 9)
- RPL19 (ribosomal protein L19)
- BRIP1 (BRCA1 interacting DNA helicase 1)
- IMMP2L (inner mitochondrial membrane peptidase subunit 2)
- ANKRD11 (ankyrin repeat domain 11)
- LAMB3 (laminin subunit beta 3)
- PALM2AKAP2 (PALM2 and AKAP2 fusion)
- RPS19 (ribosomal protein S19)
- IGFBP5 (insulin like growth factor binding protein 5)
- MYCBP2 (MYC binding protein 2)
- BIRC6 (baculoviral IAP repeat containing 6)
- DSTN (destrin, actin depolymerizing factor)
- EZR (ezrin)
- RAB6A (RAB6A, member RAS oncogene family)
- GPC6 (glypican 6)
- ATP2B1 (ATPase plasma membrane Ca2+ transporting 1)
- PDE10A (phosphodiesterase 10A)
- RPS8 (ribosomal protein S8)
- PARD3 (par-3 family cell polarity regulator)
- RASA3 (RAS p21 protein activator 3)
- PSD3 (pleckstrin and Sec7 domain containing 3)
- PGK1 (phosphoglycerate kinase 1)
- HSPA5 (heat shock protein family A (Hsp70) member 5)
- PRELID2 (PRELI domain containing 2)
- RPL9 (ribosomal protein L9)
- JMJD1C (jumonji domain containing 1C)
- EXT1 (exostosin glycosyltransferase 1)
- RPS27 (ribosomal protein S27)
- KDM5B (lysine demethylase 5B)
- PITPNC1 (phosphatidylinositol transfer protein cytoplasmic 1)
- MEF2A (myocyte enhancer factor 2A)
- H3-3B (H3.3 histone B)
- ITGB1 (integrin subunit beta 1)
- ACTG1 (actin gamma 1)
- RSRC2 (arginine and serine rich coiled-coil 2)
- SUCO (SUN domain containing ossification factor)
- ANXA2 (annexin A2)
- RPL34 (ribosomal protein L34)
- PPFIA1 (PPFI scaffold protein A1)
- MKLN1 (muskelin 1)
